# PPARA DEFICIENCY MOUSE GSE6864 CREEDSID GENE 659 UP

Organism: Mus musculus (genes given as human orthologs)
Source: ChEA3 benchmark signatures
Content: genes that go up after a single transcription factor is knocked out, knocked down or overexpressed (GEO study)

Genes (306):
TKT, H1-2, LSR, PSMB5, MCFD2, DSP, COA3, HEPH, RPS8, PPP1R14D, COXFA4, RPL18, S100A6, MRFAP1, CLDN3, CORO2A, EPS8L3, PLIN3, TFF3, TALDO1, KLF4, SELENOT, LGALS3BP, H2AZ1, HEXA,
TUBA4A, IFIT3, PTGR1, IFIH1, MYH14, DAD1, PLS1, RPS4X, IFRD1, PDE9A, ZG16, XPNPEP1, POMP, FCGBP, VMP1, SLC34A2, CYFIP1, MYO15B, SNRPE, MYL6, PARP12, SLC44A4, EEF2, CTSC, GSTP1,
AP2S1, KRT20, CYSTM1, UBA52, MYO1D, NUCB1, CDHR5, ANXA13, LAD1, CLDN7, RPSA, OAT, TRIM25, IL18, LYPD8, DNPEP, LMO7, LAP3, CUBN, ANXA2, COPZ1, IDH3G, ATP5IF1, JPT1, SOAT2,
HKDC1, PRAP1, MISP, RHPN2, AMN, YWHAE, MUC3A, SELENOF, TJP3, UQCRH, PSAP, RPL38, MICAL1, PLEKHB2, SEPTIN5, BAG1, OAZ1, EDEM3, C2, H2BC13, CLRN3, DGKZ, PYCARD, SNX17, RPL23,
IFIT1, PFN1, ANXA4, CHKA, NDUFA3, TMED2, RPS10, RPL21, TUBA1B, SPINT2, PRDX5, HINT1, SKIL, REG3A, SLC39A4, LGALS9, QDPR, ST14, ASAH2, CTSE, RPS5, APOA1, LGALS4, NEAT1, ATP5MK,
SAR1B, EIF6, ABCG2, MEP1B, B4GALNT2, NACA, TMEM140, CCL25, SULT1B1, ID1, RPN1, FOS, S100A11, HSD17B2, EIF4H, MT1A, EFHD2, LDHA, KRT18, STARD10, CASP1, GUCA2A, CCT5, TOB1, TM4SF20,
GARS1, CDIPT, SNRPD2, NDUFA13, COX4I1, CTSZ, UQCRC2, PGLYRP1, COMT, CEACAM1, PEPD, CLTA, GSTO1, SMPDL3A, PNRC1, PARP14, REG3G, TPI1, IDH3B, SLC35B3, ZFP36, HADH, ODC1, RNH1, CNDP2,
CLINT1, ATP6AP2, SPTSSA, ITCH, MYO7B, UQCRC1, DDC, CDKN2B, KRT19, PLBD1, CHMP2A, BAIAP2L1, PARP9, TFF1, MTARC2, SLC25A3, SYNGR2, SLC7A9, GDI2, NFKBIA, SNX3, IFI35, RPS24, RPS27L, STX12,
DAZAP2, FTH1, SLC16A1, VAMP8, S100A10, TOR1AIP2, TM4SF5, GIP, NDUFS7, AKR1A1, TM6SF2, PIGO, MUC13, ITPK1, PSMB10, EPCAM, CASP8, PTTG1IP, TFF2, CIDEB, RNF103, PMP22, LAMP1, DUSP6, LGALS3,
SLC40A1, RPS3, PNP, DSTN, ABHD17C, RPL13A, RPS28, PGD, AOC1, NT5C, CKMT1A, APRT, FAM13B, PSMC3, SEC24C, GUCA2B, GPD2, CTNNA1, NDUFS1, MOGAT2, APOA4, KRT8, RPL35, H2BC4, EIF4A2,
SKP1, CLTC, CALML4, ARRB1, GABARAP, DCXR, RPLP0, SNX2, APOB, TMEM208, GKN1, PSMB6, KLK1, BSG, STX7, RSRP1, RPL4, CRIP1, RPS11, CYP4B1, SDCBP2, TMIGD1, TMSB4X, SEMA4A, PSENEN,
OASL, ISG15, PRKCD, CHGB, GKN2, LCT, SAT1, AP2M1, MYO5B, RAN, SDHB, SESN1, RPL22, JUN, ARPC2, REEP3, DMBT1, GSTA4, ALAD, DNAJC7, ABCG5, LEAP2, APOC3, PSMB7, ACTN4,
CTSS, PRR13, SMPD2, CST6, GPT, TCN2
